Gene list: BRD-K95553255
Species: Homo sapiens
Database: Harmonizome dataset LINCS L1000 CMAP Chemical Perturbation Consensus Signatures
Set type: small molecule perturbation
Association: gene-small molecule associations by differential expression of gene following small molecule perturbation
Measurement: gene expression by L1000 assay

Increased expression (48):
RHCG, TMPRSS11E, CRYBG2, CHGB, PRKCH, CTIF, LY6D, STAT5B, MAB21L4, EVI5, SMC6, EPHX3, CRNN, PIK3CD, RPL13A, THAP11, CRISP3, SPRR2B, CDC20, IKBKE, CHRNB2, VPS16, CEACAM4, TTLL3, S100A7,
SPAG8, PAX1, OCA2, AP5Z1, CEP162, MED31, GCK, JAG1, CEP164, TRAPPC12, CR1, KRT4, TAF7, MYCN, PTGIR, SPRR1A, ADRA2B, ARHGEF4, DHX57, PRKG2, DDR2, DPAGT1, ARHGEF18

Decreased expression (36):
PLK1, CFI, RAB5A, CCDC86, BAD, SFPQ, CASQ1, ENSA, FZD5, RNF128, HSD11B1, BRCA2, DIAPH3, POLR1C, HPN, CNDP2, TCIM, PPP1R3A, TM9SF3, DCLRE1B, WDR82, IL10, DCAF6, RAP1GDS1, AGTR1,
BCKDK, CDC42, F13B, SLC6A20, MRPL36, PDHX, ATG16L1, SSX7, SLC6A1, ZSWIM1, SLCO1B1
